# SB-202190

Organism: Homo sapiens
Source: Enrichr library LINCS L1000 Chem Pert Consensus Sigs
Set type: genes differentially expressed after treatment with a drug or compound
Resource: https://maayanlab.cloud/sigcom-lincs/#/Download

Up-regulated or higher (244):
NUSAP1, ECHS1, ALDOC, CCNF, DHCR24, ZFP36L2, MRPS16, TNNT1, DDAH1, URI1, ANOS1, SPINK2, ALCAM, RBBP8, UNG, NEFM, CENPU, CDC20, TRIM37, ALDH4A1, HPGD, ASPM, CCNB2, GLUL, IDI1,
IMMT, EHD3, DPYSL3, IFT57, KDM3A, IDH2, ARHGEF10, RTN3, GRB7, MYH10, THEMIS2, CYP4B1, CEP55, DROSHA, RUFY3, CPA3, ENOPH1, NDRG4, CXADR, BUB1, MCM2, KANK2, ARHGAP29, TUG1, PRKCA,
SULF1, NDUFV1, RPS4Y1, PMEL, AHR, PTTG1, SEMA5A, CDKN3, LRP4, ZNF395, PCCB, MET, RBPMS, PNMA2, IMPDH2, PCLAF, CDC45, INSR, RFC5, DEPP1, SLCO4C1, MCM6, OXA1L, SCD, APOC1,
ALOX5, SPOCK1, DNAJC12, ST3GAL5, MAMLD1, POLD2, SLC25A6, SPATA20, CNNM3, SHROOM2, MKI67, ADCY1, MATN2, RBM47, PLN, SYNE2, HMMR, FSD1, ATP8B1, MYRF, SDHA, GNAI1, PRKD3, PTPN13, GCA,
NUP210, ARHGAP12, TST, FEN1, DMXL2, TTC39A, S100A14, TM7SF2, AGBL5, RNF128, SNX10, FBP1, PFKM, FCGR3B, CAPG, SDC1, HMGCS1, KIF15, PER3, MCM5, TOP2A, FOXM1, TXNDC9, PBK, CIT,
CD44, KPNA2, GRN, PCP4, LTA4H, APLP2, ABHD3, PRUNE2, PTN, SMC6, VNN1, LAIR1, ABCD4, RIMS3, ADRB2, DHFR, IARS2, CREB1, CBS, PCDH9, GPRC5B, QPCT, NCAPG2, LSS, MZT2A,
SORL1, NFASC, SYBU, DENND2D, SNX1, AMPH, NAV2, EEF1A2, PFKFB3, KIF11, TLR4, SPARC, RPS6KA2, CX3CR1, APBB2, THBS2, MYOF, DPYSL2, GPER1, PODXL, PLXNA1, EXOC1, GATA3, DIP2C, CDC7,
PCSK1N, WDR19, UCHL1, ERLIN2, SMYD3, SLC37A4, SGPP1, PBX3, HAUS4, PPP1R13B, PTGER4, HSDL2, TEX2, TOX, KCNJ16, GUSB, GABBR1, ZNF544, MCM3, CDK5RAP3, NLRP2, CYFIP2, DTL, FGD6, FAM117A,
CEP192, MXRA5, TBCD, DAPK1, KHDRBS3, ALOX5AP, CTNND1, NDC80, SIRT3, MYB, GNA15, PCDH17, SAMD4A, PAN2, ACSL1, GINS2, BLNK, MIOS, NOTCH2NLA, HYAL1, RAB15, ACAT1, SLC2A5, CXCL14, KIF14,
HLTF, DNAAF5, IDE, NEBL, STUB1, MSH2, TYRP1, CENPF, SNX7, BIRC5, RNF130, LPIN1, ABCC5, DLGAP5, SUN1, GPHN, PRIM1, SULT1C2, UCP2

Down-regulated or lower (249):
ABCC1, ACP5, ACYP2, ADAM19, ADGRG2, ALDH1A3, ANPEP, ANXA1, AQP3, ARF4, ATP1A1, ATP1B3, AZGP1, BAG2, BANK1, C1S, CA2, CCL19, CCL2, CCL20, CCL21, CD48, CD52, CD59, CD96,
CDKN1A, CEACAM1, CEACAM6, CEBPB, CHMP6, CLCA4, CMAS, CNN3, COCH, COL15A1, COL4A2, COMP, COQ10B, COX7A1, CREM, CRLF1, CRYAB, CXCL13, CXCL8, CYP11A1, CYP1B1, CYP26B1, DDX21, DEFB4A, DERL2,
DLK1, DLX2, DLX5, DMBT1, DNAJA2, DNAJA3, DNAJB9, DOCK10, DRC9, DSG3, DSP, DYNLT1, E2F2, EAPP, EDN3, EIF5A, ELL2, EMP3, ENC1, EPCAM, ERGIC2, ETNK1, EYA2, FGF13, FKBP11,
FKBP14, FMOD, FSCN1, GADD45G, GCG, GCLM, GDF15, GNG5, GOLT1B, GPR171, GRAMD2B, GSTO1, HAS1, HLA-DQA1, HMOX1, HNRNPL, HSD11B2, ID3, IER3, IFI44L, IFI6, IFITM1, IGFBP4, IKBKE, IL1R1,
IL32, IL6, IL6ST, IL7R, ISG15, ISG20, ITGAV, ITGB3, ITK, JAM3, KLF9, KLHL21, KRT10, KRT14, KRT15, KRT16, KRT17, KRT18, KRT23, KRT5, KRT6A, KRT6B, KRT7, LAMC2, LIF,
LPL, LRIF1, LTB, LXN, LYPD3, MAGEA3, MAGEA6, MAPK6, MINK1, MMD, MMP12, MMP9, MOB4, MRPS35, MSC, MSX1, MT1E, MT1F, MT1G, MT1H, MT1HL1, MT1M, MT1X, MX1, MXRA8,
NDEL1, NETO2, NFATC3, NFKBIA, NOTCH3, NPR3, NR4A2, NUP58, OAS2, OASL, PAPPA, PDLIM4, PEG3, PENK, PERP, PGAM1, PHF11, PHLDA1, PI3, PLA2G2A, PLAUR, PLPP1, PLSCR3, PMEPA1, PNO1,
POLE3, POSTN, PPBP, PPIF, PRDX2, PTGES, PTMS, PTP4A1, PTS, PTX3, RBP1, RBP4, REEP5, RELB, RHCG, RNF167, RRS1, RSAD2, S100A2, S100A7, S100P, SCD5, SCRG1, SEC23A, SEC62,
SERPINA3, SERPINB5, SERPINB9, SFRP1, SHC1, SIDT2, SINHCAF, SLC39A8, SLC4A4, SNAI2, SORBS2, SPARCL1, SPRR1A, SPRR1B, SRC, SRPRB, SST, ST3GAL1, STEAP1, STOM, TBC1D4, TBX3, TFPI2, TGFBI, THBS1,
TIPARP, TMBIM1, TMEM208, TMEM45A, TMEM59, TNC, TNFRSF12A, TPM4, TPPP3, TRAT1, TRIM16, TSPYL5, TUBA4A, TVP23B, TXNDC15, TXNIP, UBE2E3, USP7, VDR, WBP11, WIF1, WTAP, YRDC, ZG16
